cyclocytidine
Homo sapiens, Harmonizome dataset LINCS L1000 CMAP Chemical Perturbation Consensus Signatures

Set type: small molecule perturbation
Association: gene-small molecule associations by differential expression of gene following small molecule perturbation
Measurement: gene expression by L1000 assay

Increased expression (298):
CDCA4, TBP, BTK, HDC, CASP7, STUB1, CEP57, MEOX1, PLIN1, MYL11, TGFB3, CPA3, HPGDS, MAP3K7CL, TSNAXIP1, KLHL41, CXCL5, CA12, SSUH2, TPSAB1, NR3C1, PAX8, CNOT2, NCF4, HJURP,
NUSAP1, TYMS, SLC6A20, ZDHHC3, ACTA1, RETREG1, TAF7, IL1B, EFCAB6, MAP7D3, LAMA2, MYL2, SORBS1, GALR3, TRIM14, DNMT3B, CRLF1, PLAU, MYH1, ATP2A1, DNAJB6, FNDC11, KLHL3, XRCC3, KHSRP,
PDE4DIP, CIDEA, SOCS1, P2RX5, CFAP46, CEP83, APBB3, NUP85, INPP4B, ADIPOQ, SLN, BTBD3, ATP4B, AZF1, SLC66A3, TNNC2, GFI1, SOX2, TNNT3, DOK3, LPIN1, MYH2, MRNIP, ZNF266, TNFAIP6,
HSPA8, KRTAP5-9, MTF2, ABCC5, ADORA3, TNNC1, MMD, PRAMEF12, RECQL, DCAF17, FHL1, CCHCR1, CXCR1, FBXW10B, NPY5R, AVIL, SIGLEC6, ASPHD1, CEP72, ZNF177, POLDIP2, SLPI, SINHCAF, EIF5, UNKL,
TRPC2, LHX3, E2F2, PLPP1, DNAH17, ANKLE2, OR2B6, GRAMD4, HACD2, UBE2I, ACSS3, FFAR2, DNMT3A, SFI1, SASH3, CD180, CSRP3, PPP1R1A, ZNF529, SMCP, FGF4, CIDEC, ENO3, P2RY6, ODF1,
CD7, SLC47A1, INTS7, KIF26B, SPTAN1, ETNPPL, GRAMD2B, RHOH, DNAI1, ZNF710, ACTL7A, IL4, ADCY2, TGFBI, KIF20A, ADAM28, OSBPL3, IMPA2, SLC39A1, MYH8, ACSL4, MTRF1, INPP5A, MFAP5, EMC3,
ACTN2, KCNJ6, CCL22, PDGFRL, PCNA, FCGR2B, RAB21, CARMIL1, ABHD3, MICB, CLDN17, HOXB2, REXO5, BMP4, SLC18A2, CAV3, DNM1L, DENND6B, ZBED2, OIP5, MFAP3, ZNF384, SCGN, SIRT7, PTPN21,
CHRNA1, QPCT, TPPP3, TFCP2L1, MICU2, PEX5, AOPEP, EIF4A3, CANT1, HELLS, CORO1B, RITA1, PPP1CA, IL19, BRAP, SHMT1, HPSE, TREML2, LYZL6, CALB1, HARS1, ACTL7B, DSCC1, NT5M, MNS1,
TMOD3, AIMP2, FIBP, ARHGAP26, CRYBB1, PIGG, SMYD2, IZUMO4, CGA, PYGM, DNAAF8, CHRNA9, COX6A2, GNAL, STOM, MMP7, ZNF23, RNASEH2A, VWA5A, LINC00574, GALNT6, HHLA1, CD1B, ASF1B, ECE2,
UBQLN3, FGFR4, SH2D3C, TATDN2, CCKAR, TTLL5, TOR1AIP1, NCBP1, MCM3AP, POLR2I, SVEP1, DRAM1, BANF1, MAS1, CLINT1, ACTC1, ANXA4, CPNE1, DES, WNT7A, TPM3, GFRA3, TMEM243, RPLP0, PRRX1,
ADCY9, BTF3P11, DYRK3, BICDL1, SSTR4, TBC1D8, ANAPC15, GTF2F2, TSSK2, NPY1R, CDH4, SCLY, LRRC23, TYK2, HMGB1, GHSR, TNMD, MYH3, SMOX, AURKB, FAIM, IGFBP5, TPBG, TULP2, TEKT2,
IL1R1, GLMN, ATP4A, LIMS1, ZMYND10, MYH7, WWC1, BAG5, SPX, HAUS7, CHORDC1, PLVAP, CEP85, A4GNT, NRCAM, CDK5RAP3, FEN1, HSPB8, NAA16, TACC3, CENPT, TPD52, PTPN3

Decreased expression (316):
DYNLT3, EPHB2, S100A6, YME1L1, PLEKHO1, MAN1A2, DFFB, GSTA4, MT1E, RGN, NDUFS2, TMEFF1, DIAPH2, BLTP1, CSRNP3, MIA3, PSMD4, MTPAP, HES2, EXOC7, DET1, ACAA1, NFATC4, LOC730101, PRKD1,
RXRA, CSPG4, RIT2, STX12, KLHL27, ANKRD26, PDE4B, MT2A, FXYD6, SPOCK3, CPQ, MCF2, GRIK1, SIGIRR, DAP3, TRMT9B, SYT11, RALGAPA1, CHMP7, SLC17A6, MOK, CD40, TMEM254, MVB12B, ARMH3,
NLGN3, KIF5B, SLC9A8, PEX14, FRG1, SPTLC2, TMSB15A, SLC30A4, FMO2, UNC119, CDX2, METTL25B, SEC24B, PIK3C3, RHOC, CDC42, RALA, EPB41L4B, EDA, LPAL2, ST3GAL4, ZNF204P, NFE2L2, JCAD, CSDE1,
TNPO3, NR4A3, SATB2, C2CD2, GDAP2, VPS45, CALHM2, HECW1, RABL3, MYEF2, ST8SIA1, RAPGEFL1, SARS1, ARHGAP35, GRHL2, LZTS1, ARMCX6, FN3K, LRRTM4, AP3S2, UBASH3A, SDC3, TP63, MYCT1, ADAM23,
LYRM9, ZBTB22, USP25, SOX11, GRM7, PKNOX2, CAPN2, HPF1, PLSCR4, CBFA2T2, RNF38, PGAP1, NR4A2, TUBBP5, JADE2, PRKN, FXR1, KIF21B, TMEM8B, TOX3, ADAMTS20, TSC22D2, TARS2, TBR1, MCL1,
BAIAP2L2, HEPH, WRAP73, PIK3CD, PEX26, USP13, PSMB2, MT1H, TCAF1, SHISAL1, GVINP1, POMGNT1, PEX19, FAM162A, CLUL1, UBE2V2, EXTL1, FGF23, RAB25, VAMP3, LYST, S100A7, B3GALT2, AP3M2, ARHGAP21,
PRSS16, NDUFS1, ART4, ERO1A, SSTR2, CCDC144A, GNB1, RXRB, PSTPIP1, FRMPD4, PSMD2, KLHDC8A, MAMLD1, FTH1, PFKL, PCGF2, OPRK1, LUZP2, KRT4, RNF41, CCDC181, PLXNA1, VGF, LZTR1, RGP1,
AAK1, ZNF189, EIF2D, HP1BP3, MGST3, WAPL, DNAJC8, SHROOM2, TRPV2, VAMP2, DNAJC28, C3orf18, R3HCC1, LRRN2, TKTL1, B4GALT5, AK5, CELSR2, FAM131A, LRRN3, BMX, PPP3CB, MNX1, HDHD5, MYRIP,
CADPS, HABP4, BCL2L13, SCARB2, PRDX2, ITGAM, ZNF112, DPYSL4, ZNF132, LPAR3, ATP5F1A, MMP12, IRF6, LINC00667, KLF2, DIS3, EPN3, CABP5, CPOX, FAM149B1, CDK11A, HSD17B2, BBX, KXD1, CCND2,
TMC7, ADH7, SNHG32, NR1D2, LRP3, RPL34, DHRS1, LINC00939, FXYD3, CFDP1, GPR15, GOSR1, SH3BGRL3, ANXA2, NAA15, IL26, ARHGAP12, DLG3, SHC3, CYP39A1, PTGER4, INPP5B, ZFYVE9, ROBO4, QSER1,
PTPRO, NUDT7, TLX1, LEFTY1, DHTKD1, PPP3CA, SSX3, INTS8, PUM1, MOG, KALRN, OARD1, CCNB1IP1, POLR2H, UBE2L3, C1orf21, VGLL3, USP47, LAMA1, PRKG1, SYF2, CHPF2, ZFP37, CD177, USP46,
CNTNAP2, FLT3LG, ZNF385D, ICAM4, ATP5IF1, PPARG, KIAA0319, MINAR1, KCND3, CEACAM5, PTPRS, GRM5, EPHX2, PPP1R10, ELAVL2, ARMCX2, AKT3, ETFDH, TP53I11, CFAP69, MANSC1, WSB1, C1orf216, TDRD3, MASP2,
CLEC1A, PRMT2, TSPYL4, HNRNPDL, INHA, SEC23A, SLC13A3, RHOB, CLEC2D, TYR, ZMYM1, DSP, PHLDA2, MYO7B, ANO10, PER3
